# ARFGEF1

Organism: Homo sapiens
Source: Harmonizome dataset LINCS L1000 CMAP CRISPR Knockout Consensus Signatures
Set type: gene perturbation
Association: gene-gene associations by differential expression of gene A following perturbation of gene B
Measurement: gene expression by L1000 assay

ADP-ribosylation factor guanine nucleotide-exchange factor 1 (brefeldin A-inhibited). ADP-ribosylation factors (ARFs) play an important role in intracellular vesicular trafficking. The protein encoded by this gene is involved in the activation of ARFs by accelerating replacement of bound GDP with GTP. It contains a Sec7 domain, which may be responsible for guanine-nucleotide exchange activity and also brefeldin A inhibition. [provided by RefSeq, Aug 2011] (NCBI Entrez Gene Database, 10565)

Increased expression (248):
CXCL9, PDGFC, CXCL10, DNAJA3, FGG, PRKAR2B, IDO1, ITGAE, HOXB2, PTGER3, TMEM158, CA2, TBC1D9, CXCL11, ANPEP, CD40, TMSB15A, ARNT2, ENO2, CP, S100A4, RPA3, NRGN, TMEM14B, APOB,
ABCC4, HP, ST6GAL1, LSM5, ARG2, RRM2, BEX1, MARCHF1, MAD2L1, TRIB2, ADAM9, LST1, SNX10, DEFA4, NELL2, DPYD, RTN1, CPB1, HBD, PDE2A, MNDA, SEC23A, WT1, BNIP3, ORM1,
SAMSN1, CYBRD1, CPOX, APOC1, ALB, RAB13, ACP3, SLC6A8, CXCL13, FGA, ARG1, MAGEA3, GIMAP6, FADS1, TFR2, PRKCB, CLC, IGSF6, THAP12, LAPTM4B, ALOX5, MMP9, ARPP19, NIPSNAP2, NMU,
RPS4Y1, KLRB1, CSF2RB, RACGAP1, CHKB, GSTO1, F5, CPVL, POLE2, CNN3, IGFBP1, FCGR2B, GNG10, NPM3, PLEKHF2, PCLAF, GIMAP4, MRTFB, MSMB, NHS, MAFB, UROD, CEACAM8, COXFA4, LGALS2,
CHN1, RARRES2, RNF5, PEA15, EIF2AK2, EVI2A, AZF1, SPTSSA, CTSB, FGB, PDP1, ASGR2, H1-2, NTS, PLA2G4A, MED28, PDCD10, CLEC7A, C4BPA, TMEM106B, CD2, DLEU1, GATA2, GSTA1, RGS10,
GZMK, PSMA2, CLEC10A, ZBTB18, E2F2, NETO2, VCAM1, HSPA13, FGFR2, IL7R, NPY1R, SYNGR3, CHI3L1, VEGFA, THY1, LRIG1, ANKS1B, CCK, C1D, SLBP, FCER1A, PLAAT4, ADAMDEC1, APOBEC3G, HOXB6,
CYBB, ZNF467, SLC7A8, AHSP, RBX1, WFDC2, ZFP36L1, FOXG1, ELOVL5, CR2, UAP1, HABP2, HPN, ATF1, SOCS1, TM7SF2, ITIH3, ZDHHC4, AMBP, LBR, SNX13, WTAP, FECH, RAPSN, EIF1AY,
GBP1, HLA-DOB, NXN, CKS1B, AQP9, DSE, BTG3, RBM3, CLGN, S100A9, TDO2, TNFSF13B, FCGR2A, MPP1, AHSG, RCN2, NUSAP1, DPY19L4, GMPR, CRYM, PF4, LOXL1, DCTN3, GCLC, HBZ,
ABCB6, MYH10, SAR1B, MMD, SUB1, HCRT, SSX2IP, GBE1, NDUFB6, NFE2, PHTF2, NPTX2, CHST2, CLIC2, RDH11, CCR2, ECT2, TMX1, ORC1, GANAB, TMEM177, RBBP8, SLC3A1, KDELR2, DEGS1,
COPS4, EEF1E1, LEF1, UBE2D1, SMG7, CD86, PRKCI, CNIH1, TXNDC9, ACSL4, HBB, RAD51AP1, STEAP3, CRP, RNASE2, SERPINA1, CTSH, USP1, TPST2, CD46, FPR1, APOC3, DCK

Decreased expression (250):
MAP7, CRYAB, TENT5A, FABP7, HSPA1A, GOLGA8H, IFI27, SERPINB5, NRCAM, CXCL5, NEBL, CHAC1, BMP2, BHLHE41, GPM6B, RHOBTB3, IFI6, HSPB8, ASS1, ISG15, MX1, FABP5, PROM1, TFF1, S100A11,
ABLIM1, POSTN, KLF6, CRABP1, NFATC3, KRT14, SPRY2, SPATS2L, CLTB, S100A7, S100P, APOD, HERPUD1, MKNK2, LMCD1, FGF1, ECM1, TUBB2B, CXCL8, ABCA8, ATP8A1, SLC12A2, ADAMTS5, HSPA2, CXCL14,
KCNJ16, SOX10, MYBPC1, NPIPB3, IGFBP6, FGFBP1, SLC4A4, IKBKE, IFIT1, AKAP12, TRIM29, IER5, NTRK2, NES, RNASET2, MGP, COL9A3, TFF3, SCGB2A2, IFITM1, CYBA, CXCL12, DKK1, ZIC1, MGLL,
KLF4, DHRS2, DNAJB2, FCGBP, THBS4, LAMA2, ACTA2, MMP3, OSR2, SWAP70, AMDHD2, PTN, FHL1, GMDS, FMO2, ANK2, ACTA1, HSP90AA1, MBL2, STK10, ABCB1, MID1, ATP1A2, PCDH9, PCSK1,
SRPX, MYH11, ERAP2, HOPX, SLC1A1, RASSF1, FBLN5, OAS1, PPARG, LCN2, CYB5R2, METRN, ZNF160, PELI1, CAPN3, SAMD4A, GATM, FAR2, DSP, SRPX2, RET, PERP, HSPA5, HMGCS1, NFASC,
ATF3, TPBG, GOLGA8A, CAPN6, COL16A1, GUSBP3, ACTG2, DSG3, IFI44L, SPINK4, AQP3, S100B, TTN, LONP2, RRAGD, COBL, CXCL1, S100A10, HERC6, KRT20, PAMR1, NDRG4, IL33R, RELB, RCAN1,
HPGD, TRPM3, TSPAN8, TGFBR3, ATF4, PEBP1, ATP8B1, TP63, KRT7, RELN, EDN3, BCAS1, SASH1, KBTBD11, BMP7, GABRP, XYLT1, INSM1, LGALS1, IL17RB, AUTS2, YBX3, TNNC1, OLFML2A, BTG1,
SOBP, TPCN1, MMP7, ALDH1A3, PDZRN3, AMACR, PLK1, JMJD1C, CGA, TRAF3IP2, AK1, DCHS1, ITGB4, INHBA, PDGFD, ID4, MEG3, FKBP11, SYNM, CHGB, SRSF5, CDKN1A, PDCD4, ARPC1B, SERPINB1,
AKR1B10, TUBB4B, CCN2, ASCL1, ROPN1B, DSG1, TBX3, PTHLH, FMOD, LIMCH1, PCSK5, PLIN3, FA2H, HOMER1, H2BC5, SYNE1, LY6D, ADAMTS1, LYPD3, PDE4DIP, CD320, TIMP4, PRSS3, LAMC2, BBOX1,
MUC2, SSBP2, MYO1E, HSPB1, SCRG1, FOXC1, DTNA, PDLIM3, LPIN1, KLK10, CXCL6, SCGB1D2, BIN1, OPHN1, BAG3, NT5C2, PTPRD, CAVIN3, TTC39A, PDZK1IP1, ANK3, ZNF652, SERPINB2, HOMER3, DCN

Link: https://ncbi.nlm.nih.gov/gene/10565
